FGFR1 knockdown 96h A375
Homo sapiens, Enrichr library L1000 Kinase and GPCR Perturbations

Set type: genes differentially expressed after knockdown, knockout, mutation or overexpression of the named gene
Resource: https://clue.io/

Up-regulated or higher (300):
ABCC9, ABL2, ACVR1B, ADCY9, ADGRB3, ADRA1A, AKAP6, ALAS1, ANKMY1, ANKRD12, ANP32CP, AP2A2, ARFIP2, ARL4D, ATG10, ATP2B3, AVPR1A, BCL10, BCO1, BIRC2, BMP3, BPY2, BRSK2, BTN2A1, BTNL2,
CA7, CACNA1B, CACNG3, CAMK2A, CAMKK2, CASC3, CCDC33, CCDC82, CCKAR, CCNT2, CCRL2, CD300C, CDH9, CELF1, CFAP74, CHAT, CHD5, CHRNA10, CHRNB3, CHRNE, CMA1, COL19A1, COL4A3, COL4A6, COPB1,
CRHR1, CRHR2, CRYGB, CSPP1, CTIF, CTRL, DAGLA, DDX28, DGCR5, DGKB, DLG2, DLGAP2, DOCK5, DRD3, DYNC1LI1, EFNA2, EIF3M, EPHA3, EXTL3, F2RL2, FAM204A, FARS2, FBXW10B, FCGR1A, FEM1B,
FER1L4, FFAR3, FLAD1, FLJ20712, FLRT1, FMO6P, FOXE3, FOXL1, GABPB1, GABRA4, GABRR1, GAS8-AS1, GATA2, GATA3, GDAP2, GDF10, GHR, GJA9, GJB5, GLI2, GMEB2, GNAT2, GNRH1, GON4L, GP6,
GPR135, GPR27, GPR45, GPR50, GPR63, GRIK3, GRIN1, GUCA1A, GUCY1A2, GUCY2F, H2AP, HCFC1, HCG26, HOXD3, HTR1A, HTR7, IBA57, ICAM5, IFT54, IGSF9B, INCENP, INPP4A, INSL6, INSR, IQCK,
IQSEC2, IRGQ, KCNA1, KCNAB1, KCNC2, KCNC4, KCNE1, KCNJ4, KCNQ1, KDM4D, KDM5A, KDM6B, KERA, KIAA1654, KIR2DS3, KIR3DL3, KIR3DS1, KIRREL1, KLF17P1, KLHL1, KLHL23, KLHL29, KNL1, KRTAP4-7, KRTAP5-9,
LGALS13, LINC00474, LINC01565, LINC02249, LOC100131825, LOC730227, LRRC41, LRRC8E, LRRN2, MAGEC2, MAP2K5, MAP9, MAPK4, MBD2, MCM3AP, MIER2, MOGAT2, MSI1, MTF1, MTNR1A, MYBBP1A, MYCNOS, MYO3A, MYRF, NCLN,
NECAB2, NEU2, NKRF, NKX2-5, NLRP3, NPDC1, NR2E3, NUP214, OCM2, OR1E1, OR2B6, OR2F1, OR2S2, OR7A10, OR7C1, OR7E19P, OSBP, P2RY4, PAFAH1B2, PCDH11X, PCDHB8, PCDHGB6, PCYT1B, PDE1C, PDGFB,
PDHX, PDPR, PDZD7, PHLDB1, PIGL, PKNOX2, PLA2G2F, PLEKHG3, PLEKHO2, PNLIPRP1, POFUT2, POU5F1P3, PPARD, PPFIBP2, PPP1R10, PPP1R14D, PPP4R2, PRDM16, PRKG1, PRKN, PRPH2, PRR14L, PSG4, PTPN1, RAB40A,
RAC2, RAPSN, RASSF9, RBM17, RBM25, RBM26, RBMXL2, RBPJL, RCVRN, RERGL, RFX3, RNMT, RORB, RPL37, RPL39, RPL7A, RPL9, RPS24, RPS6KA6, RRH, RRN3P1, RSU1, RYR2, S1PR5, SDK2,
SGCD, SHANK2, SLC12A4, SLC19A4P, SLC22A13, SLC5A4, SLC6A2, SLC8A1, SLC9A5, SMAD5-AS1, SMC5, SMIM2, SNAPC4, SP3P, SPDEF, SPIN2A, SSTR4, SUPT20H, SYT12, TBC1D29P, TCP11L1, TIMM17A, TJP1, TLN2, TMEM51,
TMF1, TNNI3K, TPT1, TRAK1, TULP2, TWF2, UBE3A, UNC5C, URB1, VIP, WWP2, XYLB, ZBTB40, ZC3H15, ZNF205-AS1, ZNF208, ZNF235, ZNF343, ZNF460, ZNF549, ZNF550, ZNF609, ZNF764, ZNF79, ZSWIM1

Down-regulated or lower (300):
KRT38, LILRA5, HS3ST3B1, H3C7, H2BC14, ST7L, MASP1, TBX10, ECE1, INPP5B, ACOT9, SLC66A3, TNKS, RPL30, CACNA1A, PTK2, TMSB10, TMED10, IDUA, KAZALD1, LMO1, MRPS14, CLDN9, FBXO22, BUD31,
CUL2, LSM5, FAM114A2, MYCBP, ARMH3, ZKSCAN1, RYK, RPL10, MNX1, RACK1, C13ORF41, RPS15A, VDAC1, BDH1, SIRT5, BLVRA, CCNH, CIRBP, POLR2J2, FOXN1, PRKG2, CHRD, C19orf73, METTL25B, OGFOD3,
PBOV1, TCEA2, PIP4K2A, FKBPL, PDS5A, SCTR, UNC45A, TAS2R7, ZNF324B, SMAD9, COIL, RPL32, HDAC6, AURKA, TACO1, RASGRF1, WASHC3, INSIG1, TRDMT1, SMC3, ZNF639, UNC93A, CEP152, ALKBH4, AMBN,
CASP9, CAST, RECQL5, LDHB, RPS12, MBD4, PLXND1, ATP5F1E, RTF2, UBE3B, PSME1, FAM149B1, DLX4, KRT85, LPAL2, APBA1, ZNF696, NUP37, HNRNPDL, TAF1, COQ8B, MKS1, LOC100131298, ANXA7, NOP14-AS1,
TRD, TARDBP, GPR32, RBBP5, ATXN3, LOC440434, AZGP1P1, PPP2R5B, SERGEF, TIMP1, DDX51, POLD4, KRT83, UFSP2, MRPS16, HTRA2, ENOX2, KCNJ12, VIPAS39, HCRTR1, HNRNPD, ZKSCAN3, PHEX, SNF8, STRADA,
SLC25A14, PRSS22, H3C1, TAPT1, RAD54L, GTPBP1, SPTLC2, USP48, S100A13, MANBA, LOC100131532, RHD, COMMD3, HEMK1, EPOR, HTR1D, DPY19L1, FNDC8, GCDH, SHMT1, YY2, TADA2A, HNRNPH3, TFDP3, ARFRP1,
DPF3, MEPE, FKBP8, SUPT3H, PPP2R5A, GRIP1, RPS4X, DHPS, TIMELESS, ZBTB14, GNPDA1, EPB41L4A-DT, H2AX, OR10C1, KSR1, SKP1, FGF22, TMCO6, FLT3LG, ATP5ME, RPL19, PIGC, EML3, SSX7, ANAPC15,
TGM1, GLRA1, AP5S1, RMC1, SRSF1, H2AC15, TRGV5, FAABTP, SSTR1, PDE12, HEXA-AS1, S1PR2, TBCD, RPL14, BPNT1, DSCAM, NDUFA2, EMX1, VAMP4, RPLP1, AMOT, ELP6, EIF2D, ELL2, NACA,
OSBPL7, KPTN, SLC14A2, ADRA1D, IL36A, NKX6-1, TBC1D15, ATG4A, LHCGR, DENND6B, PROX1, PTP4A2, BCKDHB, CCDC22, MGAT5, RREB1, SLC13A4, STK16, TIMM50, SCCPDH, POU3F3, ERG28, JPT2, CETN3, PPP1R2,
ASGR1, SENP2, RWDD3, NR2C1, RFX1, SMG9, TTC22, CPS1-IT1, SLC5A7, SCNN1D, NOX5, HMGB1, NAGLU, NDUFA3, SARDH, WNT8B, ACADL, POGZ, STK38, NLRX1, RPS10, RFC1, JMJD7, FKBP3, KDM4C,
NOS1, IFNA6, SCARB2, PRDM13, RHO, EPHA1, JRK, ZCCHC4, VAMP5, MADD, PKD2L1, PPP2R3C, APOF, VPS50, ACBD4, PRO2964, FDPS, LILRP2, USP14, LY6G5C, ATXN7L1, BRD8, GALK1, RHCE, PNPO,
RBBP4, KLHL35, GIT2, PITX3, TAFAZZIN, PDLIM7, H2BC3, SPHK2, CDK2, IGHG1, THTPA, GET1, RASA1, SLC35A1, ELOA2, TRMT9B, MLLT10, AGO1, FRS3, DOP1B, FAM3A, HNRNPM, NUDT7, PANK4, FIS1
